BRD-A02180903_BETAMETHASONE_A375_6.0_h_10.0_um
Homo sapiens, Harmonizome dataset LINCS L1000 CMAP Signatures of Differentially Expressed Genes for Small Molecules

Set type: small molecule perturbation
Association: gene-small molecule associations by differential expression of gene following small molecule perturbation
Measurement: gene expression by L1000 assay

Increased expression (43):
TXNIP, SCD, TF, FKBP5, SSR3, EIF2S3, RPS6KA2, LPL, SLC12A2, CTNNB1, JADE2, AMFR, TACSTD2, FABP5, SGK1, MAP7, ST3GAL5, ID1, DDIT4, ALCAM, NUTF2, MT1E, 1060P11.3, MT1X, STK39,
FA2H, IFI6, MT1F, PIP5K1A, CXCL14, CASP2, MAOA, C21orf91, BPIFA1, HNRNPH1, NFKBIA, CCND2, EIF5A, HNRNPL, SRSF6, GM2A, FABP4, IGFBP7

Decreased expression (39):
- ABCG2 (ATP binding cassette subfamily G member 2 (JR blood group))
- ADCY2 (adenylate cyclase 2)
- ADGRG2 (adhesion G protein-coupled receptor G2)
- AKR1B10 (aldo-keto reductase family 1 member B10)
- AP1S2 (adaptor related protein complex 1 subunit sigma 2)
- ATF3 (activating transcription factor 3)
- BTG3 (BTG anti-proliferation factor 3)
- CKAP4 (cytoskeleton associated protein 4)
- CLGN (calmegin)
- COL1A2 (collagen type I alpha 2 chain)
- COL6A2 (collagen type VI alpha 2 chain)
- CRISP3 (cysteine rich secretory protein 3)
- CXCL10 (C-X-C motif chemokine ligand 10)
- DDX3Y (DEAD-box helicase 3 Y-linked)
- EIF1 (eukaryotic translation initiation factor 1)
- ESR1 (estrogen receptor 1)
- GEM (GTP binding protein overexpressed in skeletal muscle)
- HOXB2 (homeobox B2)
- HPGD (15-hydroxyprostaglandin dehydrogenase)
- HSPB8 (heat shock protein family B (small) member 8)
- IER3 (immediate early response 3)
- MEST (mesoderm specific transcript)
- NRN1 (neuritin 1)
- PAPSS2 (3'-phosphoadenosine 5'-phosphosulfate synthase 2)
- PPP2R5E (protein phosphatase 2 regulatory subunit B'epsilon)
- SCGB2A2 (secretoglobin family 2A member 2)
- SERPINB1 (serpin family B member 1)
- SHB (SH2 domain containing adaptor protein B)
- SOD2 (superoxide dismutase 2)
- SULF1 (sulfatase 1)
- TFAP2A (transcription factor AP-2 alpha)
- TFRC (transferrin receptor)
- TPSAB1 (tryptase alpha/beta 1)
- TPSB2 (tryptase beta 2)
- TUBB2A (tubulin beta 2A class IIa)
- TUBB2B (tubulin beta 2B class IIb)
- VCAM1 (vascular cell adhesion molecule 1)
- VEGFA (vascular endothelial growth factor A)
- ZNF331 (zinc finger protein 331)
